Gene list: BRD-K31856043_-666_MCF7_6.0_h_10.0_um
Species: Homo sapiens
Database: Harmonizome dataset LINCS L1000 CMAP Signatures of Differentially Expressed Genes for Small Molecules
Set type: small molecule perturbation
Association: gene-small molecule associations by differential expression of gene following small molecule perturbation
Measurement: gene expression by L1000 assay

Increased expression (55):
1060P11.3, ALOX5, ASNS, ASS1, CD24, CFD, CHAC1, CHMP4A, CPE, CSTA, DDIT4, EDNRB, ELOVL4, FADS1, FUT8, GJA1, HEPH, HLA-DQA1, HMOX1, HSPA1A, HSPA6, LOC100505650, MAN1A1, MAP7, MEIS2,
MKNK1, MSLN, NEAT1, NPTX2, NTS, PIR, PLA2G4A, PLCXD1, PRAME, PTGDS, PTN, RGS2, RNF128, ROBO1, RTN2, SERPINA1, SERPINF1, SLC2A6, TBX3, TFPI2, TGFBI, TM4SF1, TMSB15A, TPSAB1, TPSB2,
TRIM2, UCP2, VAMP1, VEGFA, WFDC1

Decreased expression (26):
- LDLR (low density lipoprotein receptor)
- LAMP5 (lysosome associated membrane protein 5)
- EMP1 (epithelial membrane protein 1)
- SCYL3 (SCY1 like pseudokinase 3)
- PLAC8 (placenta associated 8)
- IGFBP7 (insulin like growth factor binding protein 7)
- RRP12 (ribosomal RNA processing 12 homolog)
- C2CD2 (C2 calcium dependent domain containing 2)
- LPL (lipoprotein lipase)
- PRR7 (proline rich 7, synaptic)
- TFAP2B (transcription factor AP-2 beta)
- GPRC5A (G protein-coupled receptor class C group 5 member A)
- S100A7 (S100 calcium binding protein A7)
- PODXL (podocalyxin like)
- MGLL (monoglyceride lipase)
- CYB561 (cytochrome b561)
- RAB11FIP1 (RAB11 family interacting protein 1)
- PHB1 (prohibitin 1)
- RRS1 (regulator of ribosome synthesis 1)
- EREG (epiregulin)
- LSM7 (LSM7 homolog, U6 small nuclear RNA and mRNA degradation associated)
- CAB39 (calcium binding protein 39)
- ANK3 (ankyrin 3)
- MAP4K4 (mitogen-activated protein kinase kinase kinase kinase 4)
- POSTN (periostin)
- SLC26A2 (solute carrier family 26 member 2)
